Organism: Homo sapiens
Source: Harmonizome dataset NIBR DRUG-seq U2OS MoA Box Gene Expression Profiles
Set type: drug perturbation
Association: gene-drug perturbation associations by differential expression of gene following drug perturbation
Measurement: gene expression by RNA-seq

Increased expression (3):
- MRPL13 (mitochondrial ribosomal protein L13)
- UPP1 (uridine phosphorylase 1)
- RPL35 (ribosomal protein L35)

Decreased expression (3):
SAFB PPDPF STAT2

Gene set: AA-94-OG89_0.1uM
Dose=0.1uM, Detrothyronine targeting THRA (Novartis, 71212)
Link: https://pubchem.ncbi.nlm.nih.gov/compound/71212
